# Dobutamine-43 mg/kg in Saline-Rat-Heart-1d

Organism: Rattus norvegicus
Source: Enrichr library DrugMatrix
Set type: genes differentially expressed in rat or human cells and tissues after a compound
Resource: https://ntp.niehs.nih.gov/drugmatrix/

Up-regulated or higher (320):
Acadvl, Acta1, Acta2, Actn2, Acvrl1, Adamtsl4, Adra1b, Ak3, Akr1a1, Alas1, Amhr2, Anapc2, Anp32e, Anxa1, Anxa5, Aoc3, Apoe, Araf, Arid2, Arl6ip5, Armc10, Atp1b1, Atp5f1d, Atp5mc1, Atp5mc3,
Atp5pb, Atp5po, Atp6v1c1, Bhlhe41, Bok, Bola3, Brd2, Bri3, Bsg, Btf3, Capg, Casq1, Casq2, Cav3, Cavin3, Ccdc80, Ccl2, Ccr5, Cd14, Cd36, Cd63, Cdh13, Cdv3l1, Cfap20, Cfl1,
Chst10, Cic, Ckm, Clic5, Clk4, Clu, Coa5, Col14a1, Col5a1, Col6a3, Copb2, Cope, Cops9, Copz1, Cotl1, Cox18, Cox6a2, Cox7b, Cpd, Creg1, Cryab, Csrp1, Csrp3, Ctdsp1, Ctsd,
Ctsh, Dapk1, Dcakd, Ddx39a, Degs1, Dennd5a, Dhrs7c, Dlc1, Dus1l, Dusp2, Eef1b2, Eef1g, Ehd4, Eif3g, Eif4ebp1, Eif5, Eif5b-ps1, Emc10, Entrep1, Fam120a, Fam76a, Fbl, Fhl1, Fhl2, Fitm1,
Fkbp1a, Fth1, Gabarap, Gadd45a, Gask1b, Gda, Glrx3, Glul, Gnb1, Got2, Gpnmb, Grn, Gspt1, Gsta2, Guk1, Hacd1, Hddc3, Herpud1, Hhatl, Higd2a, Hip1, Hk1, Hmga2, Hmgn1, Hnrnpa1,
Hspb6, Hspb7, Hspb8, Idh3g, Ifngr1, Ik, Ilk, Inha, Inpp5a, Itga7, Itgb1, Itgb1bp2, Jup, Katnbl1, Kcna2, Kcnt1, Kdelr1, Klhl41, Pnp, Kmt2b, Ldb3, Ldha, Ldhal1, Lgals1, Lgals3,
Lig1, Lmcd1, Lmod2, LOC100125365, LOC364802, Loxl1, Lrp1, Lsp1, Lyve1, Lyz2, Mag, Mbd3, Metrnl, Mfap5, Mfge8, Mims1, Mlip, Mrps18b, Mrps31, Mrps5, Msrb1, Mustn1, Myh9, Mylk3, Nap1l4,
Ndrg4, Ndufb10, Ndufs7, Ngdn, Niban2, Nipsnap1, Nisch, Nit2, Nlgn2, Npc2, Npm1, Nptxr, Nr1d2, Obscn, Oxa1l, P2rx5, P4hb, Parl, Parm1, Pcolce, Pdk4, Pdlim3, Pdlim5, Pdp1, Pecr,
Perp, Pfdn1, Pfkm, Pgk1, Phlda3, Pitpnb, Pklr, Plcg1, Pld2, Plec, Plekhb2, Pln, Plod2, Plpp7, Postn, Ppa1, Ppargc1a, Ppp1ca, Ppp1r18, Prdx1, Prdx2, Psmb2, Psmb4, Psmd2, Psmd4,
Ptgis, Pth2r, Ptp4a3, Pts, Rab11b, Rack1, Ran, Rangrf, Rela, Resf1, Rhoa, Rhoc, Rmnd5a, Rnasek, Rnf7, Rpl10a, Rpl12, Rpl23, Rpl29, Rpl32, Rpl35a, Rpl39, Rpl6, Rpp30, Rps10,
Rps11, Rps17, Rps19, Rps20, Rps7-ps20, Rpsa, Rrbp1, Rrp7a, RT1-DMb, Rtn4, S100a16, S100a4, Samm50, Sdf2l1, Sdhd, Sec11c, Selenof, Serf2, Serpini2, Sert1, Sgcb, Shisa5, Slc16a1, Slc25a20, Slc25a3,
Slc2a4, Slc4a3, Slpi, Smad5, Smim7, Smyd2, Sparcl1, Spp1, Stat3, Suclg1, Tagln, Taldo1, Tcp1, Tfrc, Thbs4, Timm8a1, Timp2, Tln1, Tmed2, Tmem134, Tmem50b, Tnc, Tns1, Tpm2, Tpt1,
Trak2, Trim72, Trpc4ap, Tsc22d1, Tuba1b, Tubb4b, Txn1, Tyrobp, Uso1, Usp2, Usp28, Vamp5, Vim, Vkorc1, Wdr1, Wdr83os, Wsb2, Ybx1, Zfp330, Zfp36l2

Down-regulated or lower (280):
Abra Acadl Acadm Acat1 Ackr3 Acot13 Acsl1 Adamts1 Adprhl1 Afg3l2 Auh Alas2 Aldh6a1 Alkbh3 Ankrd10 Ankrd13c Apln Apoo Arf4 Arhgap21 Arl2bp Arl8b Armcx3 Asic3 Atf3
Atp5f1a Atp5f1c Bag3 Bckdhb Bmal1 Bpgm Btbd1 Btg2 Bzw1 Bzw2 C13h1orf115 C1h19orf81 C1qa C1qbp Calm2 Camk2n1 Cav1 Ccdc141 Ccl6 Ccnd2 Ccng1 Cd48 Cd74 Cdc42 Cdh17
Chchd3 Chpt1 Cmbl Cnn3 Col4a1 Col4a5 Coq10a Coq3 Coq7 Cox14 Cox5a Cox8b Cpt1b Cr1l Cs Cul3 Cxcl12 Cxcl9 Cxxc5 Cyb5b Cycs Dcn Dcxr Ddc Ddx6
Dhrs11 Dlat Dlgap2 Dnajc15 Doc2g Dsp Dusp7 Egln1 Egln3 Eif2s3 Eln Enpep Ephx2 Eps8 Esd Fabp1 Fabp2 Fam111a Fam162a Fbh1 Fbln5 Fbxw5 Folr1 Fos Fundc1
G0s2 Gfm1 Gipc2 Gja1 Glod5 Gpc1 Gstp1 Gtf2h5 Hacd2 Hadh Hadhb Hdgfl2 Hibadh Hnrnpf Hprt1 Hrc Hrg Hsbp1 Hspa4 Hspa8 Htra3 Ibsp Icam1 Icam2 Id3
Ier2 Igfbp5 Ikzf5 Il2rg Itm2c Ivd Kank1 Kcnj8 Kgd4 Klf4 Lamtor1 Lamtor2 Laptm4b Ldhb Lias LOC100910973 LOC690109 Ltap1 Ltbp4 Macrod1 Manbal Mavs Mcee Mdh2 Mfn2
Mgp Mknk1 Mmp2 Morc3 Mpc1 Mrpl16 Mrpl28 Mrpl42 Mrps33 Mybpc3 Myl3 Nav1 Ndufa3 Ndufa5 Ndufaf8 Ndufb11 Ndufb5 Ndufb7 Ndufb8 Ndufs2 Nek7 Nme2 Nnt Nrep Pabir1
Pacc1 Pacsin2 Pdia3 Penk Pgam1 Pgap6 Phlda1 Pkig Plac8 Plat Plk2 Pnrc1 Popdc1 Popdc2 Ppm1a Ppp1r3c Prap1 Prpf19 Prph Psmc2 Psme1 Ptcd3 Ptgr2 Ptpn11 Pttg1ip
Qki Rab5if Rac1 Raly Rcan2 Retreg1 Rheb Rnase4 Rps8 Rrad RT1-Da Rtl8a S100a13 S100g Scn7a Sdhb Selenop Serbp1 Serpina3c Sh3bgr Slc30a9 Slc38a2 Slc7a1 Snrnp27 Sod1
Sod2 Sorbs1 Sorbs2 Sparc Sptbn1 Srrm2 Srsf5 St3gal6 Stx7 Sub1 Sugp2 Swi5 Sypl1 Tacr1 Tagln2 Tcf4 Tcp11l2 Tigar Timm10 Timm21 Tle5 Tmem126a Tmem256 Tmem38a Tmem50a
Tnfsf12 Tnni3 Tpbg Tpd52l1 Tpm4 Tppp3 Trappc13 Tspan12 Tspan3 Ttc19 Txnip Ube2b Ube2j2 Ubl3 Ugp2 Uqcrc2 Uqcrh Urod Usp33 Usp47 Vdac2 Vdac3 Vegfa Ybx3 Ywhah
Zc3h15-ps3 Zdhhc4 Zfand6 Zfp36 Zfp36l1
